SACS
Homo sapiens, Harmonizome dataset CM4AI KOLF21J CRISPRi Gene Perturbation Atlas

sacsin molecular chaperone. This gene encodes the sacsin protein, which includes a UbL domain at the N-terminus, a DnaJ domain, and a HEPN domain at the C-terminus. The gene is highly expressed in the central nervous system, also found in skin, skeletal muscles and at low levels in the pancreas. This gene includes a very large exon spanning more than 12.8 kb. Mutations in this gene result in autosomal recessive spastic ataxia of Charlevoix-Saguenay (ARSACS), a neurodegenerative disorder characterized by early-onset cerebellar ataxia with spasticity and peripheral neuropathy. The authors of a publication on the effects of siRNA-mediated sacsin knockdown concluded that sacsin protects against mutant ataxin-1 and suggest that "the large multi-domain sacsin protein is able to recruit Hsp70 chaperone action and has the potential to regulate the effects of other ataxia proteins" (Parfitt et al., PubMed: 19208651). A pseudogene associated with this gene is located on chromosome 11. Alternative splicing of this gene results in multiple transcript variants. [provided by RefSeq, May 2013] (NCBI Entrez Gene Database, 26278)

Set type: gene perturbation
Association: gene-gene perturbation associations by differential expression of gene A following perturbation of gene B
Measurement: gene expression by RNA-seq

Increased expression (235):
OR5P3, TNFSF15, PEAR1, SH2D7, AADACL3, KCNJ5, PAX2, PAX7, FOLR2, ASB14, SLC30A4, DDO, UGT1A8, NECAB1, FGF20, UCN, CHRNG, ZSCAN5B, IGFL3, CD19, SPAM1, IL22RA1, PLIN1, GRIA2, GABRA4,
SFXN3, C1GALT1C1L, NAA11, LBX2, PRAMEF2, ASGR2, CHRNB2, PRR22, IL18R1, CLCF1, TECTB, LGR6, GNG13, TAL2, C11orf86, ASMT, C3orf22, PTGER2, RGPD3, ZNF324B, TTPA, NUDT18, DLL4, RNASE9, SIX3,
SPMAP2L, SMIM41, CCN3, ZG16, BNC1, FMO1, PIRT, PCP4L1, TBX10, GATA3, MROH5, LOC112694756, DEPP1, PNMA6F, SMIM32, NPIPA6, H3C13, TMEM225B, GARIN1A, H2AP, RTL5, DNAAF8, CCN5, HNF1A, DLK2,
ASIC3, FAM178B, C3orf80, BIK, IRF5, PCDHB13, PRB3, OASL, ACTL8, TMEM229A, EFHB, SCRT2, TLR2, ZAR1L, OOSP1, IL1R1, CCR8, NPFF, RASAL3, C1QTNF1, GLP2R, APOBEC4, AWAT1, GPR6, ACSM5,
KLHL1, PIH1D2, ETNPPL, RETNLB, DPRX, CLRN2, ANKRD63, KLF9, ZSCAN12, RNASE10, CT55, CLIC6, TOPAZ1, PLA2G4E, GABRD, EPYC, APOF, LRRC46, CCL25, CCL20, ZNF132, BRDT, C11orf16, GABRR3, FIBIN,
INCA1, CTSS, DAW1, SOSTDC1, FAIM2, GPR142, OPTC, GBX2, LMX1B, WNT4, TMEM31, NT5C1B, CAGE1, RAD9B, DRD2, BCO1, FBXO47, SLCO2B1, ARHGEF37, OCM, RIPPLY2, EIF5AL1, RIIAD1, CLCNKA, CLEC2A,
LCP1, GCM2, SPINT4, GPRC5D, NLRP8, NLRP6, CD8B, RP1, BIN2, CHRDL2, KRTAP9-9, IL17B, ITPKA, APOL6, DBH, GPR78, TGM5, SPDEF, GPRC5B, THEM5, CD3E, SDSL, ACKR3, CD36, ROM1,
CD34, HDHD2, GABRR1, PAN3, ETFBKMT, FAT2, PGAM1, GRIN3A, APLN, AGL, CTHRC1, USP20, ARHGEF6, DHX33, GALNT7, FDX1, MTRF1L, RAI1, STAC2, FNBP1L, DEXI, PCDHB9, MFF, ARAF, SLC8A3,
HIPK4, ABTB1, FAM47E, SH2D4A, ZNF706, ZNF48, UBE2Z, TMEM132B, C5orf24, RLN2, AMPD2, METTL6, RPS18, ZSWIM7, COL4A3, FBXO5, PALLD, CNKSR3, ALG3, ZBTB41, MSL2, NDC1, ESCO2, SLC50A1, NDC80,
GAR1, EBNA1BP2, ZC3H13, DSCC1, BTBD1, PSME4, DIMT1, COQ9, SENP7, TMEM26

Decreased expression (103):
EEF1AKMT4, SERPINF2, INPP5A, C20orf203, CHRM5, HPGD, HTR3A, WFDC1, CLASP2, ABCB1, OR2A12, TACSTD2, H2BC8, ZFP36, GALNT9, SGPP2, PTGDS, ANXA1, CLCN1, SHISA7, GREM2, BCAS1, KCNH1, MYH15, MC1R,
COL17A1, FAM107A, HCLS1, THSD1, SLC5A11, ADGRD2, LMO2, LEKR1, NIPSNAP3B, ATG4A, AGO3, IST1, HBP1, CKMT2, CTCFL, DPF2, FCHSD1, HIPK2, ZSCAN31, NDRG2, ADPRHL1, COMMD4, CYB5D1, ADI1, NAP1L4,
XPO1, C6orf47, CP, TIGAR, NPAS3, SMC1B, FBXO8, STBD1, POLR1G, C2CD3, ZZEF1, GTPBP6, STRIP1, MTAP, UBE2H, AKR7A2, TRAPPC11, FNTA, FAM156A, TMEM130, SLC5A5, MAP1LC3B2, TRIP10, CFD, YY1,
PITRM1, VPS13D, ARL4D, ZNF548, SAP130, DYSF, MIER1, RAB6A, RBM14, SLC17A5, LETM2, CTU2, ONECUT1, TFIP11, SARDH, CNOT4, ZNF628, CMTM6, CDC25B, CTNS, DHRSX, FAM133B, TP53RK, KRT10, MAP7D2,
CGREF1, LYSMD2, ENPP2
